Edoxaban (tosylate monohydrate)_A-172
Homo sapiens, Harmonizome dataset Tahoe Therapeutics Tahoe 100M Perturbation Atlas

Edoxaban (tosylate monohydrate) perturbation in A-172 cell line (Tahoe Therapeutics)

Set type: drug perturbation
Association: gene-drug perturbation associations by differential expression of gene following drug perturbation
Measurement: gene expression by RNA-seq

Increased expression (100):
SPARC, MYH9, KCNMA1, TRIO, ABCA1, FLNB, BNIP3L, MSN, NAV2, SEPTIN9, NFE2L1, SLC39A11, PRELID2, TNIP1, HSP90AB1, NCOR2, SPTBN1, HNRNPU, OPTN, SRRM2, TPM3, PLEC, CALR, ANKRD36, CENPF,
DLG1, INSIG2, GBE1, ADM, HIVEP2, AKAP12, LUC7L3, HNRNPA2B1, CD109, AGPAT5, FLNA, MYOF, SPTAN1, ANKRD11, SHB, PPP1R15A, ESYT2, BACE2, HNRNPH1, HELZ, YWHAG, ZMIZ1, PDIA6, PFKP, MLLT10,
P4HA1, PLOD2, B2M, SET, ITPR3, FNDC3B, HSP90B1, DSPP, MACF1, HUWE1, RPL3, UBA6, SLC22A23, MTR, PKM, NDRG1, SETD5, VEGFA, EIF1, DTNA, CYLD, PIEZO1, TOP2A, CEP250, HILPDA,
IGFN1, MIDEAS, RNMT, PPFIA4, ZFP36L1, RAD23B, PCBP2, ARHGEF10, MXI1, GOLGA4, TMSB4X, RPS2, PABPC1, MSI2, HDAC9, COPA, DDIT4, EGLN1, FAM219A, FAM107B, MYL6, PDXK, LMNA, MMP12, ZNF148

Decreased expression (100):
LOX, HSPA5, GAPDH, IGFBP3, SERPINE1, PODXL, DCBLD2, VIM, TMSB10, ADAMTS6, ANXA2, ZBTB20, MAP1B, THBS2, CD44, COL1A2, COL3A1, COL8A1, TFPI, HLA-B, ZC3HAV1, FBN1, MX2, SUCNR1, NAV1,
GLIS3, SCD, LOXL2, HLA-C, MEIS2, KCNQ5, HLA-E, SAMD9, CD99, PARP14, IFI16, RABGEF1, SEMA5A, EHBP1, S100A6, BSG, SLC38A1, SH3KBP1, CANX, IFITM1, TAGLN2, FRMD4A, RSAD2, CAVIN1, RIGI,
TM4SF1, ARL15, CCND1, PXDN, NF1, EXT1, PLAT, NUFIP2, VCL, OSMR, DKK3, P4HA2, MYADM, PARD3, RAB7A, S100A10, SYT1, PRRX1, VEGFC, HDLBP, FRMD5, ZNFX1, WARS1, TUBB4B, CDK6,
IFIT3, OASL, LDHA, IFIH1, JAZF1, AHNAK, TCF12, NPR2, IFIT2, SLC5A3, COL5A2, RASAL2, ITFG1, SAMD9L, CALM1, MARCKS, S100A4, NHS, FTH1, HSPB1, FNDC3A, BRIP1, TUBB, TPST1, NFKBIZ
